Organism: Homo sapiens
Source: Enrichr library LINCS L1000 CRISPR KO Consensus Sigs
Set type: genes differentially expressed after knockdown, knockout, mutation or overexpression of the named gene
Resource: https://maayanlab.cloud/sigcom-lincs/#/Download

Up-regulated or higher (247):
CD300A RGS10 TRIP6 CDC42 TUBB2A CXCL6 TGFA FCGBP BPIFA1 NMRK1 F3 R3HDM4 BCL3 HEY1 CYP4B1 PRKCQ PARM1 MLF2 NLRP2 HLA-DQA1 MT1HL1 LPL TNFAIP3 PITPNC1 EIF5A
S100P STOM ISG15 MCAM TUBA1A RNASE1 DAXX GLIPR1 MDK KRT23 CD248 DIPK1A SEMA4C MT1X TNFAIP8 BAMBI SSBP2 OLFM4 SFRP1 VWA5A S100A9 IER3 SLAMF7 C1S ADA
BTG2 CRABP1 HNRNPA0 HSPB1 LGMN PLGRKT SPON2 SELENBP1 PRPS2 SERPINB9 HLA-DRA IL7R RNASE6 IFI16 GYPC PON2 CARMIL1 FXYD3 FYB1 HTRA1 CD74 IGFBP2 ALDH1A2 GPX2 CEBPD
BLNK GPR183 PI3 MT1F THBD RARRES1 SERPINF1 DNAJC7 CCL20 ST6GAL1 TFPI2 IFITM1 TCF7 CXCL2 STAT3 TSPYL5 HCLS1 MT1M MMP9 MT1E LAMC1 SRC CXCL12 LPAR6 SNCA
CD53 SRPX PLAC8 IFNAR2 IL2RG BIRC3 TFPI RELN LSP1 HERC5 ADORA2B CPQ TPM2 FAM171A1 BCL2A1 PID1 ID4 NDRG2 BAX CFI IL1A LMOD1 RAP2A SPOP RBM3
METRN FAM131A ANXA1 GIMAP6 MT1G C1R DES NR2F2 TSPO NIPSNAP2 PNMA1 PRKAR2B RETREG3 NRN1 GPRC5A ELOVL2 PRR5L LGALS3BP SORBS1 TMOD1 RHOC KCNMB1 PTGES MLF1 LAMP3
GNG7 PIR MAFF IL1B MVP PDZK1IP1 AKIRIN1 AKAP12 IKBKE DCUN1D1 MAP3K8 ARPC1B CSTA CXCL8 PDGFRL GIMAP5 HSPA2 CXCL5 SERPINA3 TNFSF10 GPX1 ATF3 DHRS3 PROM1 CXCL1
TSPAN1 ISG20 IFI27 MDFIC MT1H RCN1 GLDC PEG3 PTEN LY96 CLDN5 ACP5 PDLIM4 GABRP LITAF CHRDL1 COQ8A YWHAE MMD C3 CHST7 PRR5 MT2A GPR137B BIN1
LGALS9 ALDH1A3 RNASET2 APOC2 FEZ1 WDTC1 LAPTM5 STEAP1 GSDME HERC6 COG7 IKZF1 STXBP2 CD48 PIK3IP1 CRK PLA2G2A ASH2L CPM S100A7 COX7A1 LYVE1 RNPS1 THBS1 DLST
AK4 ADAMTS1 COTL1 FABP7 PADI2 CEACAM5 TMT1A CHL1 RNF167 SELL CD200 RBP1 FAIM GAS1 IDH2 GPM6B TPM4 CFB LSM5 LCN2 PLIN3 TSNAX

Down-regulated or lower (245):
SLBP, PAPSS1, HBD, HAPLN1, PFKP, CTSV, EML4, ZNF804A, DKK4, UBE2Q1, DSG1, RGL2, CRIP1, HSD17B4, PFDN2, DDAH1, CXCL11, USP34, VCAM1, LMAN1, SLC35D1, TTC3, CCL18, SMARCC2, CALML5,
BTAF1, CNPY2, DLG1, TRMT112, UTRN, MMP2, AQR, SRSF7, LOX, SULT1C2, ATAD2, NXF1, SH3BP4, AZU1, DLC1, OSBPL3, KIDINS220, EIF4G3, VTCN1, HBB, POSTN, CEP192, MLPH, DSP, VPS72,
HOMER2, PPP3CA, CLK2, ELANE, RPL10, DMTF1, PAFAH1B1, ARHGEF12, DMXL2, UVRAG, FLG, DAPK1, PIEZO2, CHKA, SLCO4A1, FOCAD, PAXBP1, TIMP3, STK39, PWP2, CST4, HOXB6, MTO1, ADO, HAUS3,
ANXA3, PLAAT3, UBR4, ZDHHC11, GALNT3, CYP39A1, SIK3, SPRED2, ANKRD17, SLC14A1, CLC, LYST, SLC2A5, PAN2, CDK5RAP3, DNAJA1, COL10A1, SCGB1D2, PTPN3, PTH2R, ECPAS, FAM168B, PMS1, DUSP2, NKTR,
CHI3L1, SNAI2, NOTCH2, L1CAM, SETDB1, S100A4, POGK, PFKL, TLR4, PERP, CNPY3, CAPN2, HUWE1, PYGL, WWC3, PRPF3, HELZ, TACC3, RGS16, FARP1, ACACA, SLC38A1, GNAS, RGS5, ATP8A1,
TPSB2, CST6, NVL, MED14, F5, FBP1, GNA11, NPR3, PRTN3, BGN, TPTE, RANBP2, PDE10A, POGZ, ANOS1, GOLGA4, SLC20A1, ADGRF5, SNRNP200, RCBTB1, CST1, NFATC3, DOCK9, CA2, KBTBD11,
SLC39A14, CASP2, CENPE, MAN2A1, ST18, LGR4, ANXA10, HNRNPDL, PHACTR2, NARS2, CDA, USP25, FAM117A, ESM1, COMP, APLP2, DIAPH2, STIP1, NBPF10, HSPA1A, ACSL1, AMDHD2, MELK, ANO1, SON,
DNAJA3, RNASE2, ERBB3, CRISP3, MIF, CPSF7, MS4A3, S100A10, GRHPR, SLC29A1, PILRB, CXCL10, CBX1, HSD17B2, HAS2, RALB, CPA3, PDZK1, PNN, ZNF146, OGT, PDGFC, CDH11, AKR1D1, PHF10,
CYTL1, FANCG, TNS3, ORC1, CCN3, PAWR, COL8A1, PPP4R3A, TPSAB1, HSPA6, CHAC1, MRPL9, NECTIN3, GLA, CD55, DENND4B, SEC14L1, NNT, KMT2A, MEN1, LRP2, CDC42EP3, PPM1E, HNRNPH3, POU4F1,
COL4A3, SC5D, COL11A1, ITSN2, RNF38, SLC39A6, JMJD6, INHBB, RAB1A, COL9A2, ARPP19, LDOC1, EGR1, GULP1, SERTAD2, MAP7, IQGAP1, PLCB3, PON3, SLIT2

Set: EIF2AK2
